Organism: Homo sapiens
Source: Enrichr library LINCS L1000 Chem Pert
Set type: genes differentially expressed after treatment with a drug or compound
Resource: https://clue.io/

Up-regulated or higher (66):
CEACAM5 SULT1A1 GAS1 MYH10 TPD52L1 SCD STK26 SEPTIN6 NEFL ALDH2 ZNF264 ID1 SPP1 PDZK1IP1 AQP1 TRAF5 BLVRB COL11A1 VCAN TNS1 KLF10 MXRA5 ISG15 NEFH JAG1
MTSS1 IGFBP5 GNAI1 VAT1 CD55 HACD1 ELN TNFSF10 DAPK1 AHNAK ASCL1 TSC22D3 COMP PDGFC WSB1 HLA-DQA1 SH3TC1 PIK3C2B INHBA CD24 FLRT3 COL8A2 H2BC5 DAB2 ITGAV
CCNG2 SULF1 SELENOW LGALS3 GLS CYP2B7P MARCKS MAGED2 TIMP3 ATP2B4 MATN2 CEBPD FKBP9 ATP1B1 H2AC6 MSMO1

Down-regulated or lower (94):
- AKR7A2 (aldo-keto reductase family 7 member A2)
- ALDH1A3 (aldehyde dehydrogenase 1 family member A3)
- APOBEC3B (apolipoprotein B mRNA editing enzyme catalytic subunit 3B)
- ASF1B (anti-silencing function 1B histone chaperone)
- ATAD2 (ATPase family AAA domain containing 2)
- AURKB (aurora kinase B)
- AZGP1 (alpha-2-glycoprotein 1, zinc-binding)
- BRCA1 (BRCA1 DNA repair associated)
- CANT1 (calcium activated nucleotidase 1)
- CDC25A (cell division cycle 25A)
- CDC6 (cell division cycle 6)
- CDC7 (cell division cycle 7)
- CDK1 (cyclin dependent kinase 1)
- CENPU (centromere protein U)
- CEP55 (centrosomal protein 55)
- CHEK2 (checkpoint kinase 2)
- CKS1B (CDC28 protein kinase regulatory subunit 1B)
- COQ8A (coenzyme Q8A)
- CXCL1 (C-X-C motif chemokine ligand 1)
- CXCL6 (C-X-C motif chemokine ligand 6)
- CXCL9 (C-X-C motif chemokine ligand 9)
- DBF4 (DBF4-CDC7 kinase regulatory subunit)
- DKK1 (dickkopf Wnt signaling pathway inhibitor 1)
- DST (dystonin)
- DTL (denticleless E3 ubiquitin protein ligase adapter)
- ECT2 (epithelial cell transforming 2)
- EGFR (epidermal growth factor receptor)
- EGR3 (early growth response 3)
- ESPL1 (extra spindle pole bodies like 1, separase)
- ETV1 (ETS variant transcription factor 1)
- EZH2 (enhancer of zeste 2 polycomb repressive complex 2 subunit)
- F5 (coagulation factor V)
- FANCI (FA complementation group I)
- FEN1 (flap structure-specific endonuclease 1)
- FOSL1 (FOS like 1, AP-1 transcription factor subunit)
- FOXM1 (forkhead box M1)
- GABRP (gamma-aminobutyric acid type A receptor subunit pi)
- GALNT3 (polypeptide N-acetylgalactosaminyltransferase 3)
- GINS1 (GINS complex subunit 1)
- GPM6B (glycoprotein M6B)
- GUSB (glucuronidase beta)
- GZMA (granzyme A)
- HELLS (helicase, lymphoid specific)
- HLA-DPA1 (major histocompatibility complex, class II, DP alpha 1)
- IFRD2 (interferon related developmental regulator 2)
- IGL (immunoglobulin lambda locus)
- IL17RB (interleukin 17 receptor B)
- IL1R2 (interleukin 1 receptor type 2)
- KIF11 (kinesin family member 11)
- KIF15 (kinesin family member 15)
- KIF18B (kinesin family member 18B)
- LIG1 (DNA ligase 1)
- LRIG1 (leucine rich repeats and immunoglobulin like domains 1)
- MCM10 (minichromosome maintenance 10 replication initiation factor)
- MCM3 (minichromosome maintenance complex component 3)
- MCM4 (minichromosome maintenance complex component 4)
- MCM7 (minichromosome maintenance complex component 7)
- MELK (maternal embryonic leucine zipper kinase)
- MICB (MHC class I polypeptide-related sequence B)
- MLPH (melanophilin)
- MUC16 (mucin 16, cell surface associated)
- MYBL1 (MYB proto-oncogene like 1)
- NDC80 (NDC80 kinetochore complex component)
- NET1 (neuroepithelial cell transforming 1)
- NETO2 (neuropilin and tolloid like 2)
- NFIB (nuclear factor I B)
- PBK (PDZ binding kinase)
- PDGFRA (platelet derived growth factor receptor alpha)
- POLE2 (DNA polymerase epsilon 2, accessory subunit)
- PPIF (peptidylprolyl isomerase F)
- PTCH1 (patched 1)
- PUS7 (pseudouridine synthase 7)
- RAD51AP1 (RAD51 associated protein 1)
- RFC3 (replication factor C subunit 3)
- RFC4 (replication factor C subunit 4)
- RRM2 (ribonucleotide reductase regulatory subunit M2)
- SFRP1 (secreted frizzled related protein 1)
- SHCBP1 (SHC binding and spindle associated 1)
- SLC25A13 (solute carrier family 25 member 13)
- SOX9 (SRY-box transcription factor 9)
- SPARCL1 (SPARC like 1)
- SPC25 (SPC25 component of NDC80 kinetochore complex)
- SPRY1 (sprouty RTK signaling antagonist 1)
- SPRY2 (sprouty RTK signaling antagonist 2)
- STMN1 (stathmin 1)
- STX1A (syntaxin 1A)
- TCN1 (transcobalamin 1)
- TIMELESS (timeless circadian regulator)
- TMEM158 (transmembrane protein 158)
- TOP2A (DNA topoisomerase II alpha)
- TRIP13 (thyroid hormone receptor interactor 13)
- TYMS (thymidylate synthetase)
- UNG (uracil DNA glycosylase)
- ZWINT (ZW10 interacting kinetochore protein)

Gene set: LJP005 HS578T 24H-PD-184352-0.37
